Gene list: CPC009 VCAP 6H-BRD-K84762162-10.0
Species: Homo sapiens
Database: Enrichr library LINCS L1000 Chem Pert
Set type: genes differentially expressed after treatment with a drug or compound
Resource: https://clue.io/

Up-regulated or higher (16):
- HCN2 (hyperpolarization activated cyclic nucleotide gated potassium and sodium channel 2)
- ACO2 (aconitase 2)
- KAT6A (lysine acetyltransferase 6A)
- ABCC3 (ATP binding cassette subfamily C member 3)
- PLEKHH3 (pleckstrin homology, MyTH4 and FERM domain containing H3)
- GYG2 (glycogenin 2)
- IL16 (interleukin 16)
- CPNE6 (copine 6)
- CTTN (cortactin)
- FOXG1 (forkhead box G1)
- APEH (acylaminoacyl-peptide hydrolase)
- MFNG (MFNG O-fucosylpeptide 3-beta-N-acetylglucosaminyltransferase)
- HEMK1 (HemK methyltransferase 1, mitochondrial release factors N(5)-glutamine)
- CALM1 (calmodulin 1)
- ZNF862 (zinc finger protein 862)
- KCND3 (potassium voltage-gated channel subfamily D member 3)

Down-regulated or lower (24):
RFX1, CLDN15, FBXO11, C1orf35, HAGH, CYP51A1, CREBL2, POLR1G, BMP10, SPINK2, DNAJC9, PPP2R5D, CEP85, CORO1A, KIF18B, APBA1, TBC1D1, ARIH1, CHIC2, ASMTL, SRC, CPN2, CDK2, IARS2
